Organism: Homo sapiens
Source: Harmonizome dataset Tahoe Therapeutics Tahoe 100M Perturbation Atlas
Set type: drug perturbation
Association: gene-drug perturbation associations by differential expression of gene following drug perturbation
Measurement: gene expression by RNA-seq

Increased expression (100):
COL11A1, VIM, TMSB10, PTMA, RPS16, CADM2, LRRC4C, RPS8, HSPA5, NUCKS1, UACA, ERBB4, COL1A2, MDK, SNX6, SMYD3, MAP4, SIPA1L3, HSP90B1, ARL6IP1, CALR, CDH6, MKI67, UPP1, TOP2A,
CTNNA3, RPL5, IMMP2L, GPC3, MARCKS, PPDPF, ISG15, RPL36A, H1-0, RPS2, S100A10, P4HB, BACH2, HMCN1, TMSB4X, RPS25, RPL23, RPS12, IRF2BP2, WSB1, TTC3, GALNTL6, BRD4, LAMC1, PGK1,
GARS1, CNRIP1, NCAM2, HCN1, ADGRV1, RAD51B, UBE2K, ZCCHC7, FBXO27, IGF2BP3, NCOR2, BAZ2A, RPS6, RPL26, FOXP2, MYH9, PRRC2A, SUPT5H, TAF1D, NTM, NR2F1, SOX2, SERF2, CEP350, EIF4G3,
S100A9, RPL31, RBM20, RALGAPA1, PDIA3, P4HA1, RPS13, CAVIN1, FAM177A1, MTHFD1L, NCOR1, WASF2, TBL1X, EIF3K, RPL37A, FUS, ABI2, NCOA6, ENO1, SRRM2, BNIP3, GULP1, RPL35A, TARS1, TMTC2

Decreased expression (100):
- TSC22D2 (TSC22 domain family member 2)
- ZNF292 (zinc finger protein 292)
- HSP90AA1 (heat shock protein 90 alpha family class A member 1)
- ZEB2 (zinc finger E-box binding homeobox 2)
- TRPS1 (transcriptional repressor GATA binding 1)
- PDE4D (phosphodiesterase 4D)
- USP3 (ubiquitin specific peptidase 3)
- ATP5F1B (ATP synthase F1 subunit beta)
- ADAM9 (ADAM metallopeptidase domain 9)
- QKI (QKI, KH domain containing RNA binding)
- NFKBIA (NFKB inhibitor alpha)
- PGAP1 (post-GPI attachment to proteins inositol deacylase 1)
- EMP1 (epithelial membrane protein 1)
- YES1 (YES proto-oncogene 1, Src family tyrosine kinase)
- RYBP (RING1 and YY1 binding protein)
- PRR16 (proline rich 16)
- RAPGEF2 (Rap guanine nucleotide exchange factor 2)
- PLPP1 (phospholipid phosphatase 1)
- ZFAND3 (zinc finger AN1-type containing 3)
- HDAC9 (histone deacetylase 9)
- PDS5B (PDS5 cohesin associated factor B)
- KMT2C (lysine methyltransferase 2C)
- SMCHD1 (structural maintenance of chromosomes flexible hinge domain containing 1)
- HBS1L (HBS1 like translational GTPase)
- NUP58 (nucleoporin 58)
- ARIH1 (ariadne RBR E3 ubiquitin protein ligase 1)
- BMPR2 (bone morphogenetic protein receptor type 2)
- MARCHF6 (membrane associated ring-CH-type finger 6)
- FAM171B (family with sequence similarity 171 member B)
- AKAP13 (A-kinase anchoring protein 13)
- SLC38A2 (solute carrier family 38 member 2)
- WDR43 (WD repeat domain 43)
- ZNF217 (zinc finger protein 217)
- DENND4C (DENN domain containing 4C)
- PPP1R12A (protein phosphatase 1 regulatory subunit 12A)
- IPO7 (importin 7)
- ANXA5 (annexin A5)
- FUBP1 (far upstream element binding protein 1)
- SEMA3C (semaphorin 3C)
- EZH2 (enhancer of zeste 2 polycomb repressive complex 2 subunit)
- CRY1 (cryptochrome circadian regulator 1)
- HSP90AB1 (heat shock protein 90 alpha family class B member 1)
- RPS4X (ribosomal protein S4 X-linked)
- HNRNPH1 (heterogeneous nuclear ribonucleoprotein H1)
- NAMPT (nicotinamide phosphoribosyltransferase)
- ZC3HAV1 (zinc finger CCCH-type containing, antiviral 1)
- NOP58 (NOP58 ribonucleoprotein)
- TBC1D12 (TBC1 domain family member 12)
- SSBP2 (single stranded DNA binding protein 2)
- ZC3H15 (zinc finger CCCH-type containing 15)
- TRA2A (transformer 2 alpha homolog)
- PCM1 (pericentriolar material 1)
- CDH10 (cadherin 10)
- RTN3 (reticulon 3)
- ZSWIM6 (zinc finger SWIM-type containing 6)
- MTREX (Mtr4 exosome RNA helicase)
- RPS23 (ribosomal protein S23)
- RBM25 (RNA binding motif protein 25)
- PDGFC (platelet derived growth factor C)
- ERRFI1 (ERBB receptor feedback inhibitor 1)
- CNOT4 (CCR4-NOT transcription complex subunit 4)
- USP9X (ubiquitin specific peptidase 9 X-linked)
- THBS1 (thrombospondin 1)
- RBMS3 (RNA binding motif single stranded interacting protein 3)
- MARCHF7 (membrane associated ring-CH-type finger 7)
- CRISPLD1 (cysteine rich secretory protein LCCL domain containing 1)
- NCOA3 (nuclear receptor coactivator 3)
- SFRP4 (secreted frizzled related protein 4)
- VCL (vinculin)
- PTGES3 (prostaglandin E synthase 3)
- GPCPD1 (glycerophosphocholine phosphodiesterase 1)
- PPP1R2 (protein phosphatase 1 regulatory inhibitor subunit 2)
- EIF3H (eukaryotic translation initiation factor 3 subunit H)
- CAPZA2 (capping actin protein of muscle Z-line subunit alpha 2)
- RICTOR (RPTOR independent companion of MTOR complex 2)
- TM9SF3 (transmembrane 9 superfamily member 3)
- WAC (WW domain containing adaptor with coiled-coil)
- NFAT5 (nuclear factor of activated T cells 5)
- HNRNPA2B1 (heterogeneous nuclear ribonucleoprotein A2/B1)
- RAB1A (RAB1A, member RAS oncogene family)
- ZNF608 (zinc finger protein 608)
- RAPH1 (Ras association (RalGDS/AF-6) and pleckstrin homology domains 1)
- PDIA6 (protein disulfide isomerase family A member 6)
- TJP1 (tight junction protein 1)
- CDC50A (cell division cycle 50 P4-ATPase accessory subunit A)
- OSBPL9 (oxysterol binding protein like 9)
- PCBP2 (poly(rC) binding protein 2)
- COASY (Coenzyme A synthase)
- PSD3 (pleckstrin and Sec7 domain containing 3)
- ANKRD17 (ankyrin repeat domain 17)
- RANBP2 (RAN binding protein 2)
- KAT6A (lysine acetyltransferase 6A)
- PPIG (peptidylprolyl isomerase G)
- MEF2C (myocyte enhancer factor 2C)
- RHOH (ras homolog family member H)
- ID2 (inhibitor of DNA binding 2)
- NIPBL (NIPBL cohesin loading factor)
- NCOA2 (nuclear receptor coactivator 2)
- LDHB (lactate dehydrogenase B)
- GNAS (GNAS complex locus)

Gene list: Dexmedetomidine_NCI-H661
Dexmedetomidine perturbation in NCI-H661 cell line (Tahoe Therapeutics)
